LJP008 PC3 24H-GSK-1059615-3.33
Homo sapiens, Enrichr library LINCS L1000 Chem Pert

Set type: genes differentially expressed after treatment with a drug or compound
Resource: https://clue.io/

Up-regulated or higher (123):
- PDLIM5 (PDZ and LIM domain 5)
- PPBP (pro-platelet basic protein)
- APOD (apolipoprotein D)
- ATP9A (ATPase phospholipid transporting 9A)
- THY1 (Thy-1 cell surface antigen)
- BANK1 (B cell scaffold protein with ankyrin repeats 1)
- THBS2 (thrombospondin 2)
- PLPP1 (phospholipid phosphatase 1)
- WDTC1 (WD and tetratricopeptide repeats 1)
- FNDC3B (fibronectin type III domain containing 3B)
- CEACAM6 (CEA cell adhesion molecule 6)
- CST3 (cystatin C)
- FZD7 (frizzled class receptor 7)
- FKBP14 (FKBP prolyl isomerase 14)
- CSGALNACT1 (chondroitin sulfate N-acetylgalactosaminyltransferase 1)
- TIMP3 (TIMP metallopeptidase inhibitor 3)
- RAB13 (RAB13, member RAS oncogene family)
- SELENOP (selenoprotein P)
- CCN2 (cellular communication network factor 2)
- MARCKS (myristoylated alanine rich protein kinase C substrate)
- RBM47 (RNA binding motif protein 47)
- MMP9 (matrix metallopeptidase 9)
- GRWD1 (glutamate rich WD repeat containing 1)
- ASNS (asparagine synthetase (glutamine-hydrolyzing))
- ACTA2 (actin alpha 2, smooth muscle)
- NEAT1 (nuclear paraspeckle assembly transcript 1)
- SLC2A10 (solute carrier family 2 member 10)
- SEMA3C (semaphorin 3C)
- ITGAV (integrin subunit alpha V)
- A2M (alpha-2-macroglobulin)
- ENPP2 (ectonucleotide pyrophosphatase/phosphodiesterase 2)
- ICA1 (islet cell autoantigen 1)
- MYLK (myosin light chain kinase)
- ITGB5 (integrin subunit beta 5)
- TPBG (trophoblast glycoprotein)
- FOLH1 (folate hydrolase 1)
- MYO1D (myosin ID)
- PHF1 (PHD finger protein 1)
- PDGFD (platelet derived growth factor D)
- GABARAPL1 (GABA type A receptor associated protein like 1)
- PF4 (platelet factor 4)
- TSPAN13 (tetraspanin 13)
- TXNIP (thioredoxin interacting protein)
- GOLGA8B (golgin A8 family member B)
- RGS5 (regulator of G protein signaling 5)
- AQP1 (aquaporin 1 (Colton blood group))
- PRSS23 (serine protease 23)
- OS9 (OS9 endoplasmic reticulum lectin)
- TPP1 (tripeptidyl peptidase 1)
- NEDD9 (neural precursor cell expressed, developmentally down-regulated 9)
- PIK3IP1 (phosphoinositide-3-kinase interacting protein 1)
- DYNLT3 (dynein light chain Tctex-type 3)
- TMEM47 (transmembrane protein 47)
- FHL1 (four and a half LIM domains 1)
- IL1R1 (interleukin 1 receptor type 1)
- DMXL2 (Dmx like 2)
- PNRC1 (proline rich nuclear receptor coactivator 1)
- CPM (carboxypeptidase M)
- ZSWIM8 (zinc finger SWIM-type containing 8)
- HDLBP (high density lipoprotein binding protein)
- PNKP (polynucleotide kinase 3'-phosphatase)
- GAA (alpha glucosidase)
- HDAC6 (histone deacetylase 6)
- FOXO4 (forkhead box O4)
- TM9SF3 (transmembrane 9 superfamily member 3)
- MXRA5 (matrix remodeling associated 5)
- PLCB4 (phospholipase C beta 4)
- ELL2 (elongation factor for RNA polymerase II 2)
- BHLHE41 (basic helix-loop-helix family member e41)
- ERBB2 (erb-b2 receptor tyrosine kinase 2)
- ASCL1 (achaete-scute family bHLH transcription factor 1)
- SEC31A (SEC31 homolog A, COPII component)
- NEDD4L (NEDD4 like E3 ubiquitin protein ligase)
- P4HTM (prolyl 4-hydroxylase, transmembrane)
- OGT (O-linked N-acetylglucosamine (GlcNAc) transferase)
- STON1 (stonin 1)
- FEZ2 (fasciculation and elongation protein zeta 2)
- IFI27 (interferon alpha inducible protein 27)
- TENT5A (terminal nucleotidyltransferase 5A)
- RAPGEF2 (Rap guanine nucleotide exchange factor 2)
- HSD17B11 (hydroxysteroid 17-beta dehydrogenase 11)
- PDE4DIP (phosphodiesterase 4D interacting protein)
- CYB561 (cytochrome b561)
- CMAHP (cytidine monophospho-N-acetylneuraminic acid hydroxylase, pseudogene)
- NET1 (neuroepithelial cell transforming 1)
- SLC1A1 (solute carrier family 1 member 1)
- TFF1 (trefoil factor 1)
- PDCD4 (programmed cell death 4)
- ADAM28 (ADAM metallopeptidase domain 28)
- LXN (latexin)
- VNN1 (vanin 1)
- AREG (amphiregulin)
- BASP1 (brain abundant membrane attached signal protein 1)
- CCPG1 (cell cycle progression 1)
- YIPF3 (Yip1 domain family member 3)
- EXOSC4 (exosome component 4)
- GSN (gelsolin)
- IRS2 (insulin receptor substrate 2)
- PBXIP1 (PBX homeobox interacting protein 1)
- IDS (iduronate 2-sulfatase)
- MAFF (MAF bZIP transcription factor F)
- GOLGB1 (golgin B1)
- THBS1 (thrombospondin 1)
- MAN2A1 (mannosidase alpha class 2A member 1)
- RSRP1 (arginine and serine rich protein 1)
- ST6GALNAC2 (ST6 N-acetylgalactosaminide alpha-2,6-sialyltransferase 2)
- SLC38A2 (solute carrier family 38 member 2)
- CD163 (CD163 molecule)
- NR1H2 (nuclear receptor subfamily 1 group H member 2)
- CSNK1D (casein kinase 1 delta)
- KLF9 (KLF transcription factor 9)
- MAP7 (microtubule associated protein 7)
- PCOLCE (procollagen C-endopeptidase enhancer)
- EHD3 (EH domain containing 3)
- H2AC6 (H2A clustered histone 6)
- DAB2 (DAB adaptor protein 2)
- GRN (granulin precursor)
- ABAT (4-aminobutyrate aminotransferase)
- CTSA (cathepsin A)
- COL4A1 (collagen type IV alpha 1 chain)
- KYNU (kynureninase)
- KDELR1 (KDEL endoplasmic reticulum protein retention receptor 1)
- IFITM1 (interferon induced transmembrane protein 1)

Down-regulated or lower (83):
AK4, AKAP1, ALDH3A1, ATP5MC1, BBOX1, BNIP3, CASP7, CDC25A, CDC42, CENPU, CHSY1, CSTA, CYCS, CYP4B1, DOK5, DTL, EIF1AX, EIF5A, ELF5, ENO1, EPHA3, EPN2, FABP5, FGFR3, FOSL1,
FXYD6, GINS1, GINS2, GPI, GSTA4, GTF3A, HBB, HIGD1A, HPRT1, HSPE1, HSPH1, IDH2, IGFBP2, JPT1, KRT16, LMO4, MCM3, MCM4, MCM6, MICU2, MRPL57, MSLN, MTERF3, MYBL1, NME1,
NQO1, NREP, PAICS, PCLAF, PCNA, PDLIM4, PGAM1, PGK1, PHLDA2, POLE2, PSMG1, PUDP, RANBP1, RFC2, RGS1, S100A10, SAP18, SFN, SHB, SLC43A3, SLC75A1, SMC1A, TCF21, TFRC, TIMM17A,
TIMM8B, TMEM97, TYMS, UGCG, VDAC3, VGLL4, VPS28, ZMYM2
